Gene set: CPC009 VCAP 6H-ondansetron hydrochloride-10.0
Species: Homo sapiens
Database: Enrichr library LINCS L1000 Chem Pert
Set type: genes differentially expressed after treatment with a drug or compound
Resource: https://clue.io/

Up-regulated or higher (14):
IRS4 DGCR6L AKT3 ARPP19 CYSLTR2 JPT2 AKAP13 HNRNPA3 SPAG4 CD8A BTBD3 CCDC81 CD86 CHRNA3

Down-regulated or lower (17):
HLA-DRA, ITCH, PLEKHM1, CRY2, DKFZP434A062, HSPA13, IFNGR1, SGCB, NIPSNAP1, COL6A2, KCNK7, APAF1, PDGFRL, CRYGC, NRIP1, HRH4, CCDC40
